# Genes Up-Regulated In HDACi-4b Treated PBMCs From Friedreich Ataxia Carriers Vs Controls GSE30933

Organism: Homo sapiens
Source: Enrichr library HDSigDB Human 2021
Set type: gene signatures collected for Huntington's disease research
Resource: https://www.hdinhd.org/

Genes (446):
ASAH1, ALS2CL, FRS3, TUBG2, AMY1B, WNT10B, NEIL1, DGCR6, RIPK3, DMAC1, PNMA3, CMIP, MED16, EFEMP2, ZNF446, UROS, ANO10, B4GALT7, STX5, RGL2, CBR3, WDR6, MGAT1, ABHD4, ARMCX3,
APLP2, TRAF1, P3H3, H4C16, TMEM219, DENND1C, ARHGAP30, BANP, OCEL1, P4HA2, YTHDC1, H4C6, PLCD1, MCRIP1, FAM3A, FNDC11, SELENOO, DNAJB2, H2AJ, NOAZFP, CDK11A, ARPC4, ARHGAP27, SCAMP2, ANKHD1-EIF4EBP3,
GAK, TRPM4, BSCL2, ADI1, TNNC1, CLDN15, FICD, SFT2D3, TRIM65, FAHD2B, PIDD1, NSMCE1, NADSYN1, SELENOM, DDX41, ACADVL, CDK5RAP3, RHBDD2, MICA, PCYT2, STX1A, SCAMP3, SYNE4, IGFLR1, TNK2,
TSPAN32, THEM6, MXD4, SIRPG, ATG16L2, SULT1A3, RASSF7, ZNF541, AMY1C, LZTR1, DIDO1, ABHD16A, SF3A2, TOP3B, SPATA20, TPD52L2, NRBP2, RNF123, FBXW4, RPL8, PNPLA7, CDK10, POP5, MLLT6, CNN2,
ARMCX4, GABBR1, HEXD, PLA2G15, TMEM205, CFAP410, ARFGAP2, REEP6, APBA3, VKORC1, H4C8, NSUN5P2, PIGG, JAML, SLC67A1, JOSD1, BTN2A1, BAIAP2L2, PLEKHG4, FBXO44, HAGH, ITGAL, MLPH, SNX8, METRNL,
SMARCD3, EML3, SRPRA, MST1, PASK, HGS, BTN2A2, LOXL3, WASH2P, UBXN6, TMEM120A, ARHGEF2, COX15, TNFRSF1B, TPRA1, ALG3, DHRS11, CPSF1, FLCN, LTBP4, STMN3, DEF8, SULT1A4, ZP3, ENO3,
TAPBP, PLXDC1, RSRP1, AVPI1, PLEKHF1, LRSAM1, EHMT1, ZNF213, PSTPIP1, WASH4P, CPQ, RUSF1, OSBPL7, AMY2A, NFYA, SHFL, LAMTOR4, FIG4, CFP, ZNF746, RPS19BP1, TRIM3, ELF4, COPG1, SIGIRR,
IRF2BP2, SLC3A2, NME3, SULT1A1, KCTD17, KRT72, H4C9, SNHG11, ADORA2A, ACAP3, VPS52, ID2, STRADA, CYTH4, COL18A1, TYSND1, GSDMD, DGCR6L, SLC25A34, CDH23, RRAS, THRA, CCS, TMEM115, MAPK13,
DNAJC4, LRCH4, MICB, DECR2, DPP7, LTK, C1QTNF6, ITGA5, TRABD, TELO2, ELANE, ROBO3, RGS11, P2RX1, AMY1A, HSD17B14, MBD6, IZUMO4, E4F1, MAP4K1, TMEM9, EIF3G, VPS28, ZBTB25, SAMD3,
PILRB, TUT1, TCIRG1, ADA, ALG13, LMNA, EMP1, TMEM143, NSUN5, RNASE4, CCDC106, ASCC2, PHF19, TXNRD2, TMEM94, RENBP, EEF1D, MRPL43, MOB3A, TMC8, PRSS16, MAMDC4, LTB4R, DPEP3, COL9A2,
RASAL1, NAPB, MST1L, GPX1, RNF166, CAMKK2, PRRT2, MAN1B1, MAP3K6, COMT, FADS3, TMEM234, DCXR, APOBR, TCF25, HPS3, TMEM80, TMEM175, WDR97, FAHD2A, ASPSCR1, HGH1, H4C3, NSMF, KLHL22,
PLXNA3, SHARPIN, NUDT16L1, FLAD1, EIF5A, CTSF, PYROXD2, NOXA1, SDR39U1, ZGPAT, LPAR6, UBAC2, SNX20, ZYX, NUDT14, TBC1D2B, CLDN7, ATP6V0C, ALOX5, OSGIN1, ZBTB48, SLC33A2, BAG6, SLC16A11, PTCD1,
CABIN1, SLC25A19, CAPN11, SULT1A2, SPSB3, DPEP2, GUCD1, UBA7, TAGLN, COL6A1, MVB12A, CALY, CXCR4, FXYD2, TUBB3, H4C2, PPM1K, TKFC, AGAP3, PCED1A, DHDH, CSTF3, PPP2R3B, PI4KB, H4C15,
PHYKPL, BRD9, H4C13, MICAL1, BTN2A3P, CRAT, H4C12, ZMYND10, ACTR1A, LAT, EIF5AL1, ZFAND2B, DNM1, ENTPD6, SLC43A2, CES4A, APBB3, CAPG, GALK1, SIPA1, CSAD, TRIOBP, ZNF784, RPP21, SSH3,
H4C14, PLEC, ABTB1, CTSD, KAT2A, TPM2, SLC8B1, WDR86, SIRPB1, CINP, CDK11B, EZR, GTPBP2, PLCB2, MUTYH, SLC29A2, ADHFE1, HEATR5B, DAGLB, SEMA4F, LDOC1, CRELD1, ARHGAP4, CORO6, CAT,
DPM3, ARHGAP33, ATP6V0A1, SPARC, WNT10A, AMY2B, TIMM17B, WASH6P, USF1, H4C1, ADCY4, ANKHD1, AKAP8L, AMT, GNL1, TAF10, RPP25L, WASH3P, NFKBID, RAPGEF1, ZNF653, NOL12, SLC26A6, P3H1, NLGN2,
TP53I13, TFPT, SLC26A11, H4C11, NTN5, CNNM3, NPEPL1, DYNLRB1, H4C5, TNFRSF14, RAB4B, RBM43, GIMAP6, COX19, CA11, RCN3, NIN, YPEL3, HMGCL, EIF2AK1, KMT5C, COG1, PAQR4, WASHC1, GSTM3,
ACCS, EMD, H4C4, CPSF2, AOC1, TRIP6, DGAT1, POMT1, ADAM15, COL6A2, TERF2IP, CEP250, RNPEP, CAPN3, TYK2, PIGQ, PIN1, CAMK1D, BRAT1, FLYWCH1, FAM193B

Study: GSE30933
